BRD-K21680192_mitoxantrone_PC3_24_h_3.33_um
Homo sapiens, Harmonizome dataset LINCS L1000 CMAP Signatures of Differentially Expressed Genes for Small Molecules

Set type: small molecule perturbation
Association: gene-small molecule associations by differential expression of gene following small molecule perturbation
Measurement: gene expression by L1000 assay

Increased expression (238):
1060P11.3, ACKR3, ADGRF5, AGO3, AHR, ALDH1A2, AMOTL2, APOLD1, ARID5B, ARMCX1, ASPN, ASS1, ATF3, ATP10D, BAMBI, BCAM, BCHE, BNC2, BRD2, BSG, BTG3, CA11, CBR3, CBX4, CCL18,
CCL4, CCL8, CCN2, CCNE2, CD200, CD9, CDH11, CDH6, CDKN1A, CEMIP, CEMIP2, CFB, CHMP1B, CITED2, CLDN1, CLGN, CLIC2, CLU, CMAHP, COL11A1, COL1A1, COXFA4L2, CPE, CREM, CST7,
CTAG2, CXADR, CXCL13, CXCR4, CYP2E1, DACH1, DAXX, DCN, DDB2, DDX17, DHRS2, DIO1, DLX2, DNAJB9, DPH2, DUSP14, EMX2, ENPEP, ENTPD1, EPHX1, ERLIN2, ETV5, EXOSC4, F13A1, FBXL12,
FBXW7, FGF9, FKBP14, FOS, FOSL2, FOXO4, FUCA1, FZD7, GADD45B, GAGE3, GAS1, GBP1, GLA, GNAI1, GNL2, GPR37, GREM1, GTF2B, GZMB, H1-2, H2AC11, H2AC25, H2BC12, H2BC12L, H2BC5,
H2BC6, H2BC7, H2BC8, H3C10, H4C8, HCK, HECA, HEXIM1, HLA-DQA1, HLF, HSP90B1, ID2, ID4, IDO1, IER5, IFI27, IFITM1, IGFBP2, IGFBP5, IGHM, IL6, IRS2, JCAD, JUN, JUND,
KCNE4, KCNJ2, KHDC4, LAMP1, LAMP3, LDB2, LYPD1, MAFB, MAFF, MAGEA12, MAGEA3, MAGEA6, MAN1A1, MAP3K8, MCOLN1, MERTK, MMP12, MMP19, MMP9, MOSPD1, MRPL33, MS4A4A, MYB, NAT1, NEU1,
NID2, NPTX2, NR4A2, NR4A3, OPN3, OSR2, PCP4, PDE10A, PDE1A, PDGFRL, PEG10, PEG3, PER2, PIK3R3, PIK3R4, PIP5K1B, PLK2, PLN, PMAIP1, PPIB, PPIF, PPM1D, PRAF2, PRKAR1A, PRKCH,
PRUNE2, PTGER4, PTN, RAB11FIP1, RAP2A, RAP2C, RBKS, RBP1, RCAN1, REG1A, RFC2, RHOB, RIT1, RNASE1, RNF144A, ROBO1, RSL1D1, RSRP1, RYBP, S100A8, S100A9, SCG5, SDC2, SELENOP, SERPINF1,
SERPINI1, SFRP4, SLC38A2, SNAPC1, SOD2, SPAG4, SPON2, SPRR2B, SRSF6, STON1, TAX1BP1, TBX2, TDO2, TENT5A, TFPI, THBS1, THY1, TIMP3, TMEM59, TOX4, TPP1, TRD, TRIB2, TUFT1, TXNIP,
TXNL4B, UBE3B, UBFD1, UCP2, VAV3, VEGFA, VSNL1, WASF1, WT1, YBX1, ZFPM2, ZNF274, ZNF331

Decreased expression (203):
ABR, ACP3, ACSL3, ADD3, ADIRF, AHNAK, AHNAK2, AK1, AKR1B10, AKR1C1, AKR1C2, AKR1C3, ALDH1A1, ALDH1A3, AMD1, ANXA1, ANXA10, ANXA11, ANXA3, ANXA7, AQP3, ARL5A, ASCC3, AUTS2, AXL,
B3GNT1, BEX3, BHLHE40, BIN1, CA2, CAV1, CCNA2, CCND1, CDCA3, CDCA4, CENPE, CFD, CFH, CHD1L, CLDN18, COG2, CRYM, CXCL14, CYP3A5, DAG1, DDX3Y, DHRS3, DKK3, DLGAP5, DLK1,
DPYSL3, ECD, ECPAS, EGFR, EIF1AY, ENOSF1, EPRS1, ERO1A, F3, FCGBP, FERMT1, FGFR3, FGFR4, FN1, FOSL1, FSTL1, GABRP, GAL, GMDS, GNPAT, GOLM1, GSTP1, HMGA1, HMGA2, HPGD,
ID1, IFI44L, IRAK1, ITGA6, ITGB1, ITPR3, JCHAIN, KCNN4, KCTD12, KDELR3, KDM5D, KIF20A, KRT15, KRT19, LAMB3, LDHB, LDLR, LOXL1, LTB, LTBP1, LTF, LYPLA1, MALL, MANSC1, MAP3K5,
MAP4K4, MAPKAPK3, MATN2, ME1, MEIS2, MGLL, MLPH, MPRIP, MRTFB, MSMB, MT1F, MTERF3, MUC5AC, MUC5B, MYOF, NAE1, NCK2, NCOR2, NEBL, NES, NKX3-1, NME4, NQO1, NTRK2, OLFM4,
PAM, PAPOLA, PARP2, PCLO, PCOLCE2, PDS5A, PDXK, PIK3C2B, PIP, PIR, PKIG, PLBD1, PLEKHF2, PLK1, PODXL, PPA1, PPARG, PRKCA, PRSS3, PSCA, PSIP1, PSMG1, PTPRN2, PUDP, PWP1,
PYCR1, PYGB, QDPR, RAC2, RALGDS, RFTN1, RGS2, RNASE4, RPS5, RRAS, S100A10, S100A2, S100P, SACM1L, SCD, SCGB1A1, SCGB2A1, SDC4, SLC4A4, SORD, SORL1, SPARC, SPDEF, SPINK1, SRI,
SRPX, STEAP1, STEAP3, STK10, STX1A, SUMO3, TBC1D4, TBC1D5, TBC1D9B, TCEA1, TCN1, TFF1, TFF2, THBS4, TM4SF1, TM9SF3, TNIP1, TPD52, TPX2, TRAP1, TRIP13, TSEN2, TSPAN8, TSPO, TTC3,
WNT5A, XPNPEP1, ZFP36L1
